# GSE128563 2 V 5 VENETOCLAX HUMAN

Organism: Homo sapiens
Source: Enrichr library RummaGEO DrugPerturbations 2025
Set type: genes differentially expressed after treatment with a drug or compound
Resource: https://rummageo.com/

Up-regulated or higher (5):
- C8orf89 (chromosome 8 open reading frame 89)
- COX15 (cytochrome c oxidase assembly factor COX15)
- GSTA2 (glutathione S-transferase alpha 2)
- LRATD1 (LRAT domain containing 1)
- TGFBI (transforming growth factor beta induced)

Study: GSE128563
